# BRD-K93725829_ERK inhibitor 11e_A375_24.0_h_0.5_um

Organism: Homo sapiens
Source: Harmonizome dataset LINCS L1000 CMAP Signatures of Differentially Expressed Genes for Small Molecules
Set type: small molecule perturbation
Association: gene-small molecule associations by differential expression of gene following small molecule perturbation
Measurement: gene expression by L1000 assay

Increased expression (88):
1060P11.3, ACKR3, ACTG2, ADIRF, AKR1C3, ALDH1A1, ALDH6A1, ANXA4, APOD, BLNK, C14orf132, CADM1, CCL2, CCNG2, CD9, CNN1, COLEC12, CRIP2, CRYAB, DDR1, DES, DKK3, EFNA1, EPHX1, ERBB2,
FEZ1, GAS1, GATM, GBP2, GPM6A, GPNMB, HCFC1R1, HMGCR, IFI44L, IGF2BP3, IRF9, ISG15, LAMP2, LMOD1, LTBP1, MAGED2, MATN2, METRN, MINDY1, MMP2, MTMR11, MVP, NDRG2, NES, NRCAM,
NREP, NUPR1, ORAI3, PBX1, PEG3, PIK3C2B, PIPOX, PLEKHB1, PLP1, PLPP1, PRAF2, PRSS23, PRUNE2, PTN, RBP1, RNASE1, S100A4, SCD, SCRG1, SH3BGRL, SLC35E2B, SLC6A8, SOX2, SPATA20, SULT1A1,
SYT11, TFPI, TM7SF2, TNFSF10, TPD52L1, TPP1, TRIM2, TRIM22, TSPAN31, TUBA1A, UCHL1, VGLL4, ZMAT3

Decreased expression (74):
ACTN1, EIF5A, MCM7, DKC1, CDC25A, COL4A2, CDC6, PPIF, POLE2, SLPI, FOSL1, MOK, STX1A, RAP1GAP2, MICAL2, NOLC1, GAL, CCDC86, INHBA, GARS1, SOD2, MAFF, TFAP2C, CEBPB, CLTB,
HMGA2, ENC1, FABP5, IER3, CCND1, EXO1, DKK1, PLAUR, CEMIP2, CCNE2, HSPA1A, HES1, PAICS, DTL, IGFBP3, SLC43A3, CXCL8, MMP9, DUSP4, PHLDA2, GPRC5A, HSPA8, UAP1, SLC20A1, HSPH1,
CD55, HNRNPAB, RUNX3, PMAIP1, TFPI2, TMEM97, S100A9, SPRY4, MCM10, POLR1G, PI3, STC1, COL4A1, KRT18, MCM3, PTGES, PNP, P2RX5, ODC1, TPM1, HSP90AA1, S100P, FXYD5, FEN1
